Organism: Homo sapiens
Source: Harmonizome dataset LINCS L1000 CMAP Signatures of Differentially Expressed Genes for Small Molecules
Set type: small molecule perturbation
Association: gene-small molecule associations by differential expression of gene following small molecule perturbation
Measurement: gene expression by L1000 assay

Increased expression (163):
FOSB, SLC31A2, CXCL8, NUPR1, RIPK2, TARS1, TLK2, ADM, PHLDA2, DUSP1, DDX42, PLAU, HOPX, PFKP, CSRP1, BCL3, ARHGEF2, GABPB1, PSPC1, SERTAD2, KLF4, PPCDC, YBX3, RELB, GDF15,
IER2, TNFAIP3, H1-0, SETD5, DENND3, ZCCHC8, EREG, SYNGR3, NEDD9, TREM1, GADD45B, DUSP5, MGLL, IL6R, CENPU, TUFT1, RSRC2, KYNU, ACSL1, ACTN1, ADGRG1, TPM1, FOSL2, EGR1, CDK7,
COL9A3, LYST, SPAG1, ASNS, CLIC4, JMJD1C, SAMD4A, PPP1R15A, RGCC, TRIM16, RRP12, HCAR3, TSC22D3, DAPK3, STK38L, PHGDH, COTL1, RNF19B, APOBEC3B, PLK2, AKR1B10, SPAG9, PFKFB3, PELI1, ANXA3,
KLF6, S100P, GRB10, ZFP36, GARS1, CGRRF1, H2BC12L, H1-2, CASP3, RBMS1, VWF, ELANE, CSF3R, KRCC1, SLC3A2, KLF10, DDIT4, TXNL4B, MSLN, KDM3A, HAL, CEBPG, CARS1, ALDH1A1, MICALL1,
MAP1LC3B, SMOX, PDPK1, DAAM1, BHLHE40, ZYX, BCL6, ATF4, NFIL3, DDIT3, YARS1, EDN1, TXNRD1, IFRD1, CYP1A1, EPRS1, TNFRSF12A, DUSP6, CHAC1, NIBAN1, KCMF1, UBAP1, HMOX1, RIOK3, ATF3,
SAT1, MCL1, 1060P11.3, FLNA, AARS1, ATP2B1, G6PD, ICAM1, SLC7A1, H2AC6, FOXO3, FOSL1, PCK2, IER5, WARS1, H2BC12, INAVA, RHOB, VEGFA, RRAGD, CCN1, BTG1, GAS7, GADD45A, CD55,
MAFF, SLC7A11, ZBTB18, MPO, NAMPT, VCL, MYC, TSC22D2, FHL2, FOXO1, ISG20, JUN, PMAIP1

Decreased expression (102):
- SCGB1D2 (secretoglobin family 1D member 2)
- GAL (galanin and GMAP prepropeptide)
- IGLL3P (immunoglobulin lambda like polypeptide 3, pseudogene)
- SRSF1 (serine and arginine rich splicing factor 1)
- TUSC3 (tumor suppressor candidate 3)
- DPYSL2 (dihydropyrimidinase like 2)
- VWA5A (von Willebrand factor A domain containing 5A)
- IGFBP5 (insulin like growth factor binding protein 5)
- CHGB (chromogranin B)
- TSPAN13 (tetraspanin 13)
- CDC25A (cell division cycle 25A)
- ATF5 (activating transcription factor 5)
- SQLE (squalene epoxidase)
- LGALS3BP (galectin 3 binding protein)
- ADGRL2 (adhesion G protein-coupled receptor L2)
- RGS10 (regulator of G protein signaling 10)
- DSCC1 (DNA replication and sister chromatid cohesion 1)
- LONP2 (lon peptidase 2, peroxisomal)
- RSRP1 (arginine and serine rich protein 1)
- RBP1 (retinol binding protein 1)
- RNASE6 (ribonuclease A family member 6)
- ARMCX1 (armadillo repeat containing X-linked 1)
- NT5DC2 (5'-nucleotidase domain containing 2)
- MLEC (malectin)
- COL3A1 (collagen type III alpha 1 chain)
- CAMK2N1 (calcium/calmodulin dependent protein kinase II inhibitor 1)
- IGKV1-5 (immunoglobulin kappa variable 1-5)
- PLBD1 (phospholipase B domain containing 1)
- HPGD (15-hydroxyprostaglandin dehydrogenase)
- ABCD3 (ATP binding cassette subfamily D member 3)
- ZNF423 (zinc finger protein 423)
- TNFSF10 (TNF superfamily member 10)
- MBOAT7 (membrane bound acylglycerophosphatidylinositol O-acyltransferase MBOAT7)
- SDC2 (syndecan 2)
- LRRN3 (leucine rich repeat neuronal 3)
- ACAT2 (acetyl-CoA acetyltransferase 2)
- ADH1B (alcohol dehydrogenase 1B (class I), beta polypeptide)
- LPAR6 (lysophosphatidic acid receptor 6)
- NMU (neuromedin U)
- CYBA (cytochrome b-245 alpha chain)
- TMEM50B (transmembrane protein 50B)
- CYP3A5 (cytochrome P450 family 3 subfamily A member 5)
- DPYD (dihydropyrimidine dehydrogenase)
- PTGDS (prostaglandin D2 synthase)
- SLC39A6 (solute carrier family 39 member 6)
- ADIRF (adipogenesis regulatory factor)
- GJA1 (gap junction protein alpha 1)
- PEX11A (peroxisomal biogenesis factor 11 alpha)
- COL4A6 (collagen type IV alpha 6 chain)
- SCN3A (sodium voltage-gated channel alpha subunit 3)
- RCAN2 (regulator of calcineurin 2)
- GRWD1 (glutamate rich WD repeat containing 1)
- GPRASP1 (G protein-coupled receptor associated sorting protein 1)
- CXCL14 (C-X-C motif chemokine ligand 14)
- LEPR (leptin receptor)
- MDK (midkine)
- MXRA7 (matrix remodeling associated 7)
- IGHM (immunoglobulin heavy constant mu)
- CCND1 (cyclin D1)
- ARMCX2 (armadillo repeat containing X-linked 2)
- BCHE (butyrylcholinesterase)
- NELL2 (neural EGFL like 2)
- CA12 (carbonic anhydrase 12)
- SLC14A1 (solute carrier family 14 member 1 (Kidd blood group))
- INSIG1 (insulin induced gene 1)
- GUCY1A1 (guanylate cyclase 1 soluble subunit alpha 1)
- COL6A3 (collagen type VI alpha 3 chain)
- SRGN (serglycin)
- MAT2A (methionine adenosyltransferase 2A)
- IGKC (immunoglobulin kappa constant)
- GLUD1 (glutamate dehydrogenase 1)
- KCTD12 (potassium channel tetramerization domain containing 12)
- PCNA (proliferating cell nuclear antigen)
- SEMA3C (semaphorin 3C)
- NUDT11 (nudix hydrolase 11)
- KRT19 (keratin 19)
- VCAM1 (vascular cell adhesion molecule 1)
- B3GNT1
- TFPI2 (tissue factor pathway inhibitor 2)
- IGLV2-23 (immunoglobulin lambda variable 2-23)
- TMSB15A (thymosin beta 15A)
- SH3BGRL3 (SH3 domain binding glutamate rich protein like 3)
- DCN (decorin)
- RER1 (retention in endoplasmic reticulum sorting receptor 1)
- EFNB2 (ephrin B2)
- ANKRD46 (ankyrin repeat domain 46)
- PDCD2 (programmed cell death 2)
- ABCA8 (ATP binding cassette subfamily A member 8)
- FHL1 (four and a half LIM domains 1)
- JCHAIN (joining chain of multimeric IgA and IgM)
- FCGBP (Fc gamma binding protein)
- IQGAP2 (IQ motif containing GTPase activating protein 2)
- ELOVL6 (ELOVL fatty acid elongase 6)
- RBP4 (retinol binding protein 4)
- ADD3 (adducin 3)
- GNG11 (G protein subunit gamma 11)
- C3 (complement C3)
- GATA3 (GATA binding protein 3)
- MAN1A1 (mannosidase alpha class 1A member 1)
- MPPED2 (metallophosphoesterase domain containing 2)
- FRZB (frizzled related protein)
- HLA-DQB1 (major histocompatibility complex, class II, DQ beta 1)

Gene set: BRD-A49680073_-666_MCF7_6.0_h_10.0_um
